# CCDC28A

Organism: Homo sapiens
Source: CM4AI KOLF21J CRISPRi Gene Perturbation Atlas, Harmonizome

Up-regulated genes (205):
AANAT ABCC9 ACSS1 ADAMTS12 AICDA ALDH6A1 ALDOB ALPG AMY1A APBB2 BHMT BSPH1 BTG4 C11orf98 C16orf78 C1QTNF9B C22orf31 C6 C6orf58 C8orf74 CARD16 CASP8 CATIP CCDC190 CCDC32
CCDC88C CCER1 CD177 CD274 CD8B2 CDKN3 CEACAM16 CFAP47 CFHR3 CIMIP2C CIMIP6 CLDN34 CLEC1A CLVS1 CNGB1 COMP CPA1 CPHXL CPSF3 CPT1B CTXN3 CYS1 DBX2 DCAF12L2 DDC
DDIT4 DKK1 DMTN DRC5 EDDM3A ELOA2 ENDOU EPO ESAM ETV3L FAM180A FAM90A26 FBXO36 FBXO47 FGL1 FOXR1 GABRA4 GALNT15 GALNT5 GATA3 GDF6 GIMAP8 GIPC3 GJA3 GLUD2
GNG13 GOLGA8R GPRASP3 GSTT4 H3-5 H3C13 HBA2 HDHD3 HKDC1 HLA-DMA HLF HS3ST5 HTRA4 IL1B IL40 IRF1 IRGM ITGA2 ITGAM KLK12 LCN2 LCNL1 LGALS12 LGALS9 LHFPL7
LMOD2 LRRC74B LY9 MAGEB2 MFAP3 MMP13 MS4A4A MSX2 MYMK MYOM3 NFILZ NGB NMUR2 NOS2 NUTM2D OC90 OR1C1 OR2AJ1 OR2D2 OR2V2 OR4N2 OR51B2 OR5H2 OR5K3 OR5P2
OR6F1 OTC PARVA PCDHGA12 PCDHGA3 PCDHGB5 PDYN PFKFB2 PGR PHEX PIWIL1 PKD1L1 PNPLA1 POU3F3 PRDM12 PRDM13 PRR23A PRR29 PSMA8 PSMD2 PSORS1C1 PTH1R RAP2A RDH5 RPEL1
RSAD2 RXFP2 SCGB1A1 SCGN SEC62 SELE SERPINB8 SH3TC1 SHCBP1L SLC25A45 SLC6A18 SLC6A5 SLC6A6 SLCO1B3 SMCO1 SMPD1 SNX18 SPAG6 SPATA31A6 SPATA46 SPNS2 SRGN SYT8 TAS1R2 TBC1D26
TEX13C TEX55 TIMP2 TLX3 TM4SF1 TMC2 TMED3 TMEM132C TMEM270 TMPRSS13 TNFRSF19 TNFSF4 TNR TOPAZ1 TPPP TPSB2 TRAT1 TRIM63 TRMT5 TSKS USHBP1 VSIG8 WFDC1 WFDC6 WNT7B
XAF1 XCR1 XKR3 XPA ZNF475
